Organism: Rattus norvegicus
Source: Enrichr library TG GATES 2020
Set type: genes differentially expressed in rat or human cells and tissues after a compound
Resource: https://toxico.nibiohn.go.jp/english/

Genes (2051):
Aadat Aagab Aamdc Abca1 Abca8 Abca8a Abcc3 Abcc6 Abcc8 Abcc9 Abce1 Abcf1 Abcf3 Abcg8 Abhd10 Abhd13 Abhd14b Abhd5 Abhd8 Abi2 Abl2 Ablim3 Abracl Abtb3 Acadsb
Acat2 Acbd4 Acbd5 Acd Acin1 Ackr4 Ackr5 Aco2 Acot13 Acot2 Acot3 Acot4 Acp2 Acsl3 Acss2 Actn1 Adam11 Adam1a Adam6 Adamts1 Adamts5 Adamts7 Adck5 Adgrf5 Adgrv1
Adh4 Adh7 Adnp Adnp2 Adra1b Aebp2 Aen Afap1l1 Aff4 Afg2b Afp Aftph Agap1 Aggf1 Agmat Agmo Aif1 AK3L2-PS Akap1 Akap17a Akap8 Akap8l Akap9 Akip1 Akirin1
Akr1b1 Akr1c3 Akr1c3l1 Aldh1a1 Aldh3a1 Aldoa ALDR5 Alg1 Alg12 Alkbh1 Alkbh2 Als2cl Amacr Ambra1 Amigo1 Amy1 Anapc11 Anapc16 Anapc7 Angpt2 Angptl2 Angptl3 Angptl4 Ankhd1 Ankrd17
Ankrd24 Ankrd27 Ankrd46 Anks4b Ankzf1 Antkmt Anxa3 Anxa4 Anxa7 Ap1s2 Ap3s1 Ap5b1 Apaf1 Apbb1ip Apbb3 Api5 Apon Appl1 Appl2 Aqp9 Araf Arb2a Arf2 Arfgef2 Por
Arfrp1 Arhgap11a Arhgap26 Arhgap32 Arhgap35 Arhgdib Arhgef26 Arhgef28 Arid1a Arid4b Arih2 Arl15 Arl8b Armcx1 Armcx3 Arpin Arpp19 Arrdc2 Asb5 Asf1a Asgr1 Ash1l Asl Aspg Asph
Asxl1 Asxl2 Atad3a Tat Atf3 Atf4 Atf7ip Atg2a Atl2 Atoh8 Atosa Atox1 Atp11c Atp1b1 Atp23 Atp6ap2 Atp8b2 Atpaf1 Avil Azin2 B4galnt1 Baz1a Bbs4 Bbs9 Bcl11b
Bcl6b Bclaf1 Bco1 Bcor Bdh2 Bdp1 Bet1 Bfar Bhlhe40 Blcap Bmal1 Bmp8a Bmyc Bod1 Bop1 Bptf Brat1 Brd8 Brf2 Bri3 Brix1 Btaf1 Btbd2 Btbd9 Btg2
C13h2orf76 C1galt1 C1galt1c1 C1h11orf24 C1h19orf12 C1h19orf33 C1h19orf48 C1S1 C2h1orf162 C2h4orf46 C4h2orf68 C5h1orf210 C7h19orf25 Ca11 Ca14 Ca8 Cacybp Cadps2 Camsap1 Camsap3 Camta1 Cant1 Canx Caprin1 Caprin2
Card10 Carhsp1 Cask Casp1 Casp2 Cav2 Cavin2 Cavin3 Cbx1 Cby1 Ccar1 Ccdc107 Ccdc120 Ccdc125 Ccdc137 Ccdc167 Ccdc186 Ccdc62 Ccdc66 Ccdc91 Ccdc9b Ccl21 Ccl24 CCL27A Ccl6
Ccl9 Ccnb1 Ccnd1 Ccnd2 Ccndbp1 Ccng1 Ccnl2 Ccnt2 Ccny Ccpg1 Ccser2 Cct6a Cct8 Cd2bp2 Cd302 Cd37 Cd38 Cd48 Cd53 Cd5l Cd82 Cdc26 Cdc37l1 Cdc42ep1 Cdc42se1
Cdc50b Cdc5l Cdh2 Cdip1 Cdk12 Cdk2ap2 Cdk5rap3 Cdk9 Cdkn1a Cdkn2aip Ceacam1 Cebpz Cela1 Celf1 Cep120 Cep15 Cep152 Cep250 Ces1d Cetn2 Cfd Cfh Cfhr4 CGCT Cggbp1
Cgref1 Chac2 Champ1 Chchd5 Chd1 Chd1l Chd2 Chd7 Chd8 Chd9 Cherp Chic1 Chkb Chmp1b Chn2 Chodl Chpf2 Ciao3 Ciapin1 Cited2 Ciz1 Cklf Clcn5 Clec14a Clec4a1
Clec4a3 Clic1 Clk1 Clk2 Clk3 Clk4 Cln3 Clock Colq Clpx Cluh Clybl Cmss1 Cmtm6 Cmtm7 Cmya5 Cndp1 Cnih4 Cnn3 Cnot4 Cnot9 Cnppd1 Cnpy4 Coa7 Cobll1
Cog5 Colec12 Commd1 Commd10 Commd7 Coprs Copz2 Coq10a Coq8a Coro1a Cotl1 Cox17 Cpb1 Cped1 Cpn1 Cpped1 Cpq Cpsf2 Cpsf7 Cpt1a Cpt1b Cpt2 Crat Creb3 Crebbp
Crebl2 Crebrf Crebzf Creld2 Crip1 Crip2 Crot Crtc2 Cry2 Csad Csk Cspp1 Csrp2 Cstf1 Cstf2t Ctbp2 Ctdp1 Ctdsp1 Ctdspl Ctps1 Ctsc Ctsf Ctsl Cul1 Cul4b
Cutc Cxcl11 Cxcl12 Cxcl13 Cxxc1 Cyb5b Cyb5r4 Cyba Cyp1a1 Cyp1a2 Cyp1b1 Cyp2d3 Cyp2j3 Cyp4a1 Cyp4a3 Cyp4f17 Cyp4f4 Cyp4f6 Cyp51 Cyp7a1 Dapk1 Dapk2 Dars2 Dazap1 Dbp
Dcaf13 Dcaf5 Dctn4 Ddah1 Ddc Ddhd1 Ddx17 Ddx18 Ddx20 Ddx21 Ddx27 Ddx28 Ddx39a Ddx39b Ddx42 Ddx5 Ddx51 Ddx6 Dedd2 Def8 Dennd1a Dennd2a Deptor Dera Desi2
Dffa Dgkq Dguok Dhcr7 Dhrs3 Dhx30 Dhx32 Dhx38 Dicer1 Dipk1c Dixdc1 Dlst Dmac2l Dnaaf10 Dnaaf9 Dnajb11 Dnajb4 Dnajc11 Dnajc12 Dnajc24 Dnajc3 Dnajc30 Dnajc5 Dnase1l1 Dnase2
Dock10 Dop1a Dot1l Dpagt1 Dph7 Dpy19l1 Dpys Dpysl2 Dram2 Dstl1 Dusp6 Dym Dync1h1 Dync1li2 Dync2i1 Dynll2 Dyrk2 Eaf1 Ebag9 Ebna1bp2 Ebpl Ech1 Echdc1 Echdc2 Echdc3
Eci1 Eci3 Ecrg4 Edc3 Edem1 Edem2 Edil3 Ednrb Edrf1 Eef2k Efr3a Ei24 Eif1-ps3 Eif1a Eif1ad Eif2b3 Eif2b4 Eif2b5 Eif2s3 Eif2s3y Eif3a Eif3d Eif4e2 Eif4e3 Eif5b
Elf2 Ell2 Elovl5 Elovl6 Emc6 Emc9 Eml4 Emsy Enc1 Enpp2 Enpp3 Entpd5 Ep300 Ep400 Epb41 Epb41l1 Epb41l5 Epc1 Epha2 Epha3 Ephx1 Epm2aip1 Eppk1 Eprs1 Erbb3
Ercc4 Ercc5 Ercc6 Erlin1 Erp29 Erp44 Esf1 Esm1 Esrra Esrrg Ess2 Ets2 Eva1a Evi2b Evi5 Exosc1 Extl1 Fabp12 Fabp4 Fahd2a Fam110c Fam117a Fam13a Fam13b Fam149a
Fam151b Fam167b Fam168b Fam193a Fam193b Fam20c Fam222b Fam76b Fam89a Fam91a1 Fam98a Fastkd2 Fat1 Fbrsl1 Fbxl17l1 Fbxl3 Fbxl4 Fbxl6 Fbxo30 Fbxo33 Fbxo38 Fbxo4 Fbxo45 Fbxo46 Fbxo5
Fbxo9 Fbxw2 Fcer1g Fcgr1a Fcgr3a Fdft1 Fdps Fdxr Fech Fem1b Fem1c Fev Fgf21 Fggy Fgl1 Fgr Fhit Fig4 Fip1l1 Fitm2 Fkbp2 Fkbp3 Fkbp5 Flad1 Flii
Flywch1 Fmo1 Fmo2 Fmo4 Fmo5 Fmr1 Fn3k Fn3krp Fnbp4 Fndc3a Folr2 Foxj2 Fpgs Frat2 Fsaf1 Fsd1l Fto Ftsj3 Fuca1 Fxyd1 Fxyd6 Fyb1 Fyn Fzd4 Gadd45a
Gadd45b Galm Gar1 Gart Gas2 Gas5 Gas6 Gask1b Gata6 Gatad1 Gatb Gatm Gbp2 Gbp7 Gcc2 Gcdh Gcfc2 Gchfr Gck Gclc Gclm Gcn1 Gdap2 Gde1 Gemin6
Gga2 Ggact Ggcx Ggta1 Ghrl Gigyf2 Gimap5 Gkap1 Glcci1 Glod4 Glrx Gls Glt8d1 Glyat GM14744 GM20498 GM50478 GM7935 Gmcl1 Gmeb2 Gmfb Gmppb Gmps Gna14 Gnai2
Gnat1 Gnb5 Gngt2 Gnl3 Gnptab Golga4 Golgb1 Golm1 Golph3l Gosr1 Got1 Gpatch2 Gpatch4 Gpatch8 Gpd2 Gpr108 Gpr155 Gprc5c Gpt2 Gpx7 Gramd2b Grem2 Gsap Gskip Gsr
Gsta3 Gstm3 Gstm4 Gstm7 Gsto1 Gstt2 Gtf2h1 Gtf3c2 Gtf3c4 Gtpbp3 Gucy1b2 Gulo Gulp1 Gusb Gzma H2-KE6 H6pd Hacd2 Hacl2 Hagh Hars2 Hcfc1 Hck Hdac11 Hdac2
Hdhd3 Heatr1 Heatr6 Hectd1 Hectd3 Hectd4 Helz Helz2 Hes6 Hexb Hfe Hgh1 Hgs Hic2 Hint3 Hivep1 Hjv Hmgcs1 Hmgn3 Hmgxb3 Hmmr Hnf1a Hnf4a Hnrnpa0 Hnrnpd
Hnrnpdl Hnrnph1 Hnrnpu Hoga1 Homer1 Hook1 Hpcal1 Hpgds Hs2st1 Hspb8 Hsph1 Htatip2 Hus1 Huwe1 Hycc2 Hyi Hykk Hyou1 Iars2 Icam1 Icam2 Icoslg Id4 Idh2 Idh3a
Idi1 Ier2 Ier3 Ier5 Iffo1 IFI211 Ifi35 Ifi44 Ifnar2 Ifrd1 Ift25 Ift27 Ift46 Iftap Igbp1 Igf2bp3 Igtp Ikbip Il10rb Il13ra2 Il18 Il1r1 Il1rap Il33 Il4r
Immp1l Immp2l Impact Ing1 Inhbe Inmt Ino80 Inpp1 Inpp4a Insig2 Insr Ipo13 Iqcc Irak2 Irak3 Irf1 Irgq Irx1 Islr Isoc2a Itfg2 Itga6 Itga7 Itsn2 Ivd
Ivns1abp Iws1 Iyd Jmjd6 Josd1 Jrk Jun Jund Kansl3 Kat14 Kat7 Katnbl1 Kbtbd4 Rerg Kcnj8 Kctd2 Kctd9 Kdm2a Kdm2b Kdm3a Kdm3b Kdm5a Kdm5b Keap1 Khdc4
Khdrbs3 Kiaa0040 Kiaa0232 Kiaa1671 Kif11 Kif13a Kif16b Kif21a Kif3b Klf10 Klf11 Klf6 Klhl13 Klhl2 Klhl24 Klhl7 Klkb1 Klrg1 Kmo Kmt2e Kmt5a Krt18 Krtcap2 Kti12 Kyat1
L3hypdh Lama3 Lamc1 Lap3 Large1 Larp1 Lasp1 Lcmt2 Lcp1 Ldaf1 Lenep Leprot Lgals1 Lgals2 Lgsn Lhpp Lig4 Lilra5 Lime1 Limk2 Lims1 Lin52 Lin7a Litaf Lix1l
Lmf1 Lmna Lnx2 LOC100366216 LOC100909491 LOC100909675 LOC100910558 LOC100910973 LOC100911553 LOC100911627 LOC100911719 LOC100912041 LOC100912093 LOC100912202 LOC100912602 LOC100913005 LOC102546432 LOC102547700 LOC102550246 LOC102554026 LOC102554398 LOC102554695 LOC102555400 LOC102555928 LOC120093628
LOC134484068 LOC257642 LOC257650 LOC684841 Lpin1 Lrat Lrp3 Lrrc40 Lrrc41 Lrrc42 Lrrfip1 Lsg1 Lsm10 Lsp1 Lto1 Ltv1 Luc7l1 Luc7l3 Lurap1l Ly86 Ly96 Lyar Lynx1 Lyz2 Lzic
Macrod1 Mad2l1bp Maff Mafk Magee1 Man1a2 Manba Manf Maob Map2k6 Map3k14 Mapk8ip1 Marcks Mark2 Masp2 Mat2a Mbd1 Mbd6 Mbnl1 Mboat1 Mcee Mcf2l Mcl1 Mcm3ap Mcm7
Mcpt1 Mcu Mdm2 Mdm4 Mdn1 Mdp1 Me1 Mea1 Med1 Med12 Med15 Med31 Mef2d Meox2 Metrnl Mettl14 Mettl15 Mettl16 Mettl23 Mettl5 METTL7A1 Mettl9 Mex3b MFAP1B Mfsd2a
Mgat4b Mia3 Micall1 Mif Miga2 Mindy3 Mink1 Minpp1 Mios Mis12 Mllt10 Mllt3 Mllt6 Mlxipl Mlycd Mmaa Mmd2 Mms19 Mms22l Mmut Mob3a Mpeg1 Mphosph10 Mphosph6 Mpv17l
Mrm3 Mrpl14 Mrpl47 Mrpl49 Mrps18c Mrps2 Mrps9 Mrs2 Mrto4 Ms4a6a Msantd2 Msh3 Msmo1 Msn Mss51 Mtch2 Mtf1 Mthfd1 Mthfs Mthfsd Mtmr7 Mtpap Mturn Mtus1 Mtx3
Mvd Mvk Mx1 Mxd4 Mxi1 Mybbp1a Mybl1 Myc Mycbp Dtnb Myo10 Myo18a Myo1b Myo1f Myo5b Myrf Naa15 Naa16 Naa40 Nab1 Nab2 Nabp2 Nadk2 Nampt Nars1
Nat8 Nat8f4 Nat8f5 NAT8F6 Naxd Ncbp1 Ncdn Nceh1 Ncoa5 Ndfip2 Ndufa6 Ndufaf4 Necap1 Nectin2 Nectin3 Cdk8 Nek6 Nemf Neurl3 Neurl4 Nfat5 Nfatc4 Nfe2 Nfe2l1 Nfe2l2
Nfib Nfkbid Nfkbiz Nfrkb Nfx1 Cbfb Ngrn Nherf1 Nhsl3 Nifk Nit2 Nktr Ttf1 Nlk Nln Nme3 Nmrk1 Nob1 Noc2l Noc4l Nol11 Nol6 Nol8 Nol9 Nolc1
Nop2 Nop56 Nop58 Nop9 Notch1 Nox4 Slc66a1 Nploc4 Nprl2 Nqo1 Nqo2 Nr0b2 Nr1i2 Nr1i3 Nr2c1 Nr2c2ap Nr3c1 Nr3c2 Nrep Nrg1 Nsd3 Nsdhl Nt5c3b Ntmt1 Ntpcr
Nucleolin Nudt14 Nudt15 Nudt2 Nufip1 Nufip2 Nup153 Nup54 Nup62 Nvl Nxt2 Oaf Ocel1 Ociad2 Ogfod3 Olfml3 Oma1 Orc4 Ormdl2 Os9 Osgin1 Osgin2 Ost4 Ostn Otud4
Otud7b Oxld1 P2ry14 P2ry2 P4ha1 Pabpc1l2a Pak1ip1 Palm2akap2 Pals2 Pank4 Papss1 Pard3 Parp14 Parp16 Patl1 Paxbp1 Paxip1 Pbsn Pcbd2 Pcca Pcf11 Pcm1 Pcmtd2 Pcnx4 Pcp4l1
Pcsk6 Pcsk9 Pdcd11 Pdcd4 Pde3b Pde4dip Pde6d Pdgfc Pdia4 Pdia5 Pdia6 Pdk4 Pdp2 Pdrg1 Pds5b Pdzd8 Peli2 Pepd Pet100 Pex11a Pex16 Pgap2 Phactr4 Phb2 Phf12
Phf14 Phf23 Phf3 Phlda3 Phrf1 Phtf1 Phtf2 Phyhd1 Pigp Pigz Pik3c2g Pink1 Pinx1 Pip4k2b Pkn1 Pla2g12a Pla2g4a Plaa Plau Plce1 Pld1 Plekha6 Plekhf1 Plekhm1 Plekhm2
Plin2 Plin5 Plk2 Plxnb2 Pmepa1 Pmm1 Pmpcb Pnck Pnisr Pnn Poglut3 Pola1 Polr1a Polr1b Polr1e Polr1f Polr2a Polr2m Polr3a Polr3g Pop1 Pop5 Ppa2 Ppan Ppargc1b
Ppat Ppcs Ppdpf Ppfibp2 Ppif Ppih Ppil4 Ppm1h Ppm1k Ppp1r10 Ppp1r12a Ppp1r26 Ppp1r3b Ppp2ca Ppp2r1b Ppp2r2a Ppp2r2d Ppp2r3b Ppp2r5c Ppp2r5e Ppp4r2 Ppp4r3a Pprc1 Ppt1 Pptc7
Praf2 Prdm2 Preb Prelid2 Prelid3b Prim2 Prkaa1 Prkaca Prkcb Prkce Prkcel1 Prkd3 Prmt2ip Prmt5 Proser1 Prox1 Prpf3 Prpf38b Prpf39 Prps2 Prr14l Prrc2a Prrc2c Prss32 Prune2
Prxl2a Psd3 Psip1 Psmc1 Psmc2 Psmc5 Psmd10 Psmd12 Psmd5 Psmd9 Pspc1 Psph Ptbp1 Ptbp2 Ptdss2 Ptger3 Ptgs1 Pth1r Ptpn21 Ptprc Pum1 Pus3 Pvr Pxk Pxylp1
Pycard Pygo2 Qsox2 R3hcc1l R3hdm2 Rab14 Rab23 Rab30 Rab40b Rab8b Rabggtb Rac2 Rad51b Raf1 Ralgapb Ranbp2 Rapgef5 Raph1 Rarb Rars1 Rasd1 Rasgrp2 Rasl10a Rassf1 Rb1
Rbbp6 Rbks Rbm15 Rbm19 Rbm25 Rbm34 Rbm39 Rbm45 Rbm5 Rbm6 Rbmxl1 Rbp1 Rbpms Rc3h1 Rcbtb1 Rcc1l Rcor1 Rcor3 Rdh10 Rdm1 Rdx Relch Reps2 Rere Retreg1
Rev3l Rfc3 Rffl Rfx1 RGD1559600 RGD1562890 RGD1564480 Rgp1 Rgs10 Rhob Rhof Rictor Rif1 Riok3 Riox1 Ripk4 Rlf Rmdn2 Rnase12 Rnaseh2a Rnaseh2c Rnf103 Rnf111 Rnf126 Rnf128
Rnf141 Rnf144b Rnf169 Rnf170 Rnf4 Rnf6 Rnf8 Rnls Rnmt Rnpc3 Rnpep Rnps1 Rora Rpa3 Rpl26l1 Rprd1a Rps6ka3 Rraga Rras Rrp1 Rrp12 Rrp1b Rrp8 Rrs1-ps9 Rsbn1
Rsf1 Rsrc1 Rsrc2 Rsu1 RT1-S3 RT1-T24-4 Rtl6 Rtp4 Rubcn Rusf1 Rxrg S100a10 S100a4 S100a9 S100pbp Sac3d1 Sack1h Safb Safb2 Sall1 Samd9l2 Sart1 Sash1 Sat2 Sbds
Sbf1 Sbk1 Sbno2 Sbspon Sc5d Scaf1 Scaf11 Scaf4 Scaf8 Scap Scaper Scarb1 Scd Scoc Scyl2 Scyl3 Sdc1 Sdc2 Sdc4 Sdf2l1 Sds Sec11a Sec11c Sec16b Sec22b
Sec24c Sec61a1 Sec63 Secisbp2 Secisbp2l Sel1l Selenbp1 Selenop Senp1 Senp7 Sergef Serpina3m Serpina7 Serpinb9 Serpinh1 Setd2 Setd4 Setd5 Setdb1 Setx Sf3b1 Sf3b3 Sfpq Sfr1 Sfswap
Sfxn5 Sh2b1 Sh3bgrl Sh3bgrl3 Sh3bp2 Sh3d19 Sh3rf1 Sh3yl1 Shank2 Shb Shc1 Shf Shisa5 Shld2 Shpk Shprh Shroom2 Siae Sik1 Sik2 Sil1 Sin3b Siral2 Sirpa Siva1
Skap2 Slbp Slc13a3 Slc13a4 Slc13a5 Slc15a3 Slc16a10 Slc16a12 Slc16a6 Slc16a7 Slc17a1 Slc18b1 Slc19a2 Slc1a2 Slc22a17 Slc22a5 Slc23a2 Slc25a13 Slc25a15 Slc25a23 Slc25a24 Slc25a25 Slc25a29 Slc25a32 Slc25a44
Slc25a46 Slc25a48 Slc26a1 Slc26a8 Slc29a1 Slc35a3 Slc35a4 Slc35f6 Slc38a2 SLC39A1-PS Slc3a2 Ca1 Slc40a1 Slc41a2 Slc41a3 Slc46a1 Slc46a3 Slc49a4 Slc4a4 Slc50a1 Slc68a1 Slc6a6 Slc7a11 Slc8a1 Slco1a1 Slco1a4
Slco1b2 Slco2a1 Slfn5 Slmap Sltm Slx1b Smad1 Smarca4 Smc6 Smco4 Smg5 Smim24 Smim7 Smim8 Smlr1 Smoc1 Smpdl3a SMS-PS Smyd3 Snapc3 Snupn Snx25 Son Sorbs2 Sorl1
Sos1 Sox6 Spa17 Spata2L Spcs2 Spg21 Sphk2 Spidr Spink1 Sppl2a Spring1 Sprtn Spsb1 Sptan1 Sptssa Sqstm1 Srek1 Sri Srrm1 Srrm2 Srsf1 Srsf10 Srsf11 Srsf2 Srsf4
Srsf5 Srxn1 Ssr3 St18 St3gal1 St3gal6 St6galnac4 St8sia3 Stac3 Stard4 Stat1 Stbd1 Steap4 Stim2 Stk24 Stn1 Stx2 Stx8 Sugct Sugp2 Sult1c2a Sult1c3 Dst Sumf2 Sumo3
SUPT16 Supt20h Supt5-rs1 SUPT6 Surf6 Sv2b Svip Syap1 Syf2 Sync Syngr1 Synpo Sys1 Szt2 Tab1 Tab3 Taf1 Taf11l1 Taf1b Taf1c Taf1d Taf2 Tafa2 Taok1 Tars1
Tasor Tasor2 Tbc1d10b Tbc1d14 Tbc1d15 Tbc1d2 Tbc1d31 Tbc1d7 Tbc1d8 Tbk1 Tbl1x Tbl1xr1 Tbl3 Tbrg4 Tc2n Tcea3 Tceal1 Tceal9 Tcerg1 TCPM1 Tcta Tdg Tdrd3 Tead1 Tecpr2
Tef Tek Tent5a Terf2ip Tex10 Tex264 Tfip11 Tfrc Tgfbrap1 Tgif1 Tgm2 Tgoln2 Them4 Thnsl2 Thoc2 Thrap3 Ticam1 Tifab Timm10 Timm17a Timp2 Tirap Tlcd1 Tm2d1 Tm6sf1
Tma16 Tmcc1 Tmed3 Tmem106c Tmem123 Tmem131 Tmem150a Tmem150c Tmem163 Tmem185b Tmem201 Tmem218 Tmem256 Tmem263 Tmem33 Tmem47 Tmem62 Tmem64 Tmem82 Tmem87a Tnfaip1 Tnfaip8l1 Tnfrsf12a Tnfrsf1a Tnfsf12
Tnfsf13 Tnk2 Tnpo2 Tnrc6a Tnrc6b Tom1l2 Tom1l3 Tomm20 Tomm5 Tomm70 Top1 Tp53i13 Tp53inp1 Tp53rkb Tpm4 Tpr Tra2a Tra2b Traf3ip2 Traf6 Trak1 Trak2 Trappc10 Trappc5 Trappc6a
Trappc9 Trim33 Trim36 Trim39 Trim41 Trim65 Trip11 Trit1 Trmt1 Trmt1l Trmt2a Trmt6 Trmt61a Trub1 Tsc22d1 Tsc22d2 Tsen2 Tsen54 Tsku Tslig2 Tspan13 Tspan6 Tspan8 Tsr1 Tst
Ttc1 Ttc17 Ttc23 Ttc4 Ttc8 Ttll1 Ttpal Tuba4a Tubb2a Tubb4b Tubgcp3 Tut1 Tut4 Txlna Txlng Txnl4b Txnrd1 Tyk2 Tyw1 Tyw3 Tzmp1 U2af1 U2surp Ubac1 Ubac2
Ubap1 Ubap2 Ube2d1 Ube2e1 Ube2f Ube2g2 Ube2j2 Ube2o Ube3a Ube3al1 Ube4b Ubl5 Ubn1 Ubr4 Ubr5 Ubxn2a Ufd1 Ugp2 Ugt2b1 Ugt2b34 Unc119 Unc5cl Unc93b1 Unkl Upf2
Upf3b Uqcc1 Uqcc4 Urb1 Usf3 Usp10 Usp12 Usp14 Usp19 Usp24 Usp28 Usp33 Usp36 Usp37 Usp42 Usp7 Usp9x Uspl1 Utp14a Utp15 Utp20 Utp25 Utp3 Utp4 Utp6
Uvrag Vamp4 Vamp5 Vars2 Vbp1 Vcpip1 Vegfb Veph1 Vipas39 Vma22 Vps18 Vps37a Vps41 Vps52 Vps9d1 Vxn Washc3 Washc4 Wasl Wdr12 Wdr26 Wdr3 Wdr33 Wdr43 Wdr46
Wdr82 Wfdc1 Wnk1 Wnt2 Wwc1 Wwc3 Xab2 Xiap Xpa Xpnpep3 Xpo4 Xpo6 Xrcc4 Xrcc6 Xrn1 Xrn2 Yars2 Yeats2 Yeats4 Yipf1 Ylpm1 Ypel3 Yrdc Ythdc1 Ythdf2
Ywhag Zbtb10 Zbtb21 Zbtb22 Zbtb24 Zbtb39 Zbtb40 Zbtb48 Zc3h12a Zc3h13 Zc3h4 Zc3h7a Zc3h8 Zcchc14 Zcchc3 Zdhhc17 Zdhhc7 Zdhhc9 Zeb2 Zfand5 Zfas1 ZFP114 Zfp142 Zfp157 Zfp202
Zfp219 Zfp236 Zfp292 Zfp318 Zfp335 Zfp407 Zfp444 Zfp445 Zfp467 Zfp512b Zfp518b Zfp568 Zfp574 Zfp598 Zfp609 Zfp612 Zfp622 Zfp629 Zfp646 Zfp655 Zfp672 Zfp764l1 Zfp770 Zfp772 Zfp780b
Zfp800 Zfp84 Zfp878 Zfp933 Zfp955a Zfr Zfyve21 Zhx2 Zkscan1 Zkscan5 Zmiz2 Zmym1 Zmym2 Zmym4 Zmym6 ZNF35 ZNF436 ZNF638 Znrd2 Znrf2 Zpbp2 Zscan26 Zswim8 Zwint Zzz3

Gene set: 9hr acetamidofluorene
